Set: CPC017 MCF7 6H-cyclosporine-10.0
Species: Homo sapiens
Database: Enrichr library LINCS L1000 Chem Pert
Set type: genes differentially expressed after treatment with a drug or compound
Resource: https://clue.io/

Up-regulated or higher (57):
- ADH5 (alcohol dehydrogenase 5 (class III), chi polypeptide)
- AKR1C2 (aldo-keto reductase family 1 member C2)
- ARID5A (AT-rich interaction domain 5A)
- ASRGL1 (asparaginase and isoaspartyl peptidase 1)
- ATP11B (ATPase phospholipid transporting 11B (putative))
- BAP1 (BRCA1 associated deubiquitinase 1)
- BATF (basic leucine zipper ATF-like transcription factor)
- BLNK (B cell linker)
- BLOC1S1 (biogenesis of lysosomal organelles complex 1 subunit 1)
- BTF3P11 (basic transcription factor 3 pseudogene 11)
- C2CD5 (C2 calcium dependent domain containing 5)
- C5 (complement C5)
- CACNG5 (calcium voltage-gated channel auxiliary subunit gamma 5)
- CASP10 (caspase 10)
- CBLL1 (Cbl proto-oncogene like 1)
- CCL25 (C-C motif chemokine ligand 25)
- CCR9 (C-C motif chemokine receptor 9)
- CDH3 (cadherin 3)
- CDHR1 (cadherin related family member 1)
- CLTA (clathrin light chain A)
- CNTN1 (contactin 1)
- COL4A3 (collagen type IV alpha 3 chain)
- CZIB (CXXC motif containing zinc binding protein)
- DCAF10 (DDB1 and CUL4 associated factor 10)
- DLEC1 (DLEC1 cilia and flagella associated protein)
- DNASE2 (deoxyribonuclease 2, lysosomal)
- DNMT3L (DNA methyltransferase 3 like)
- DSG2 (desmoglein 2)
- EPN2 (epsin 2)
- ERLIN1 (ER lipid raft associated 1)
- FBXL12 (F-box and leucine rich repeat protein 12)
- GRID2 (glutamate ionotropic receptor delta type subunit 2)
- HCRT (hypocretin neuropeptide precursor)
- HCRTR2 (hypocretin receptor 2)
- HDAC1 (histone deacetylase 1)
- HESX1 (HESX homeobox 1)
- HSD17B11 (hydroxysteroid 17-beta dehydrogenase 11)
- IL15 (interleukin 15)
- IL22RA1 (interleukin 22 receptor subunit alpha 1)
- INVS (inversin)
- IQSEC3 (IQ motif and Sec7 domain ArfGEF 3)
- KDM4C (lysine demethylase 4C)
- MAIP1 (matrix AAA peptidase interacting protein 1)
- NOL3 (nucleolar protein 3)
- NR0B2 (nuclear receptor subfamily 0 group B member 2)
- POLE2 (DNA polymerase epsilon 2, accessory subunit)
- PRKAG2 (protein kinase AMP-activated non-catalytic subunit gamma 2)
- PTK2B (protein tyrosine kinase 2 beta)
- RASGRF1 (Ras protein specific guanine nucleotide releasing factor 1)
- RNF34 (ring finger protein 34)
- SMNDC1 (survival motor neuron domain containing 1)
- SSBP2 (single stranded DNA binding protein 2)
- TM4SF1 (transmembrane 4 L six family member 1)
- TMEM59L (transmembrane protein 59 like)
- TRIM13 (tripartite motif containing 13)
- UBQLN2 (ubiquilin 2)
- ZNF132 (zinc finger protein 132)

Down-regulated or lower (17):
CTNNA1, TUBB6, CEP85, PSMB4, BABAM2, FXYD3, SATB1, ASGR1, TSPAN3, ANK2, WASHC3, RFX5, NQO2, PFKL, IL13RA1, GRM1, GFPT2
